Organism: Homo sapiens
Source: Harmonizome dataset NIBR DRUG-seq U2OS MoA Box Gene Expression Profiles
Set type: drug perturbation
Association: gene-drug perturbation associations by differential expression of gene following drug perturbation
Measurement: gene expression by RNA-seq

Increased expression (7):
- RPL31 (ribosomal protein L31)
- RPL37 (ribosomal protein L37)
- ELOB (elongin B)
- RHOG (ras homolog family member G)
- RPS13 (ribosomal protein S13)
- RPL35 (ribosomal protein L35)
- PLK5 (polo like kinase 5 (inactive))

Decreased expression (2):
- NR6A1 (nuclear receptor subfamily 6 group A member 1)
- CLSTN3 (calsyntenin 3)

Gene set: AC-19-TH24_0.1uM
Dose=0.1uM, Vigabatrin, GABA Aminotransferase Inhibitors targeting ABAT (Novartis, 5665)
Link: https://pubchem.ncbi.nlm.nih.gov/compound/5665
